Gene list: Tropicamide
Species: Homo sapiens
Database: Harmonizome dataset DeepCoverMOA Drug Mechanisms of Action
Link: https://pubchem.ncbi.nlm.nih.gov/compound/5593
Set type: drug perturbation
Association: gene-small molecule associations by differential expression of gene following small molecule perturbation
Measurement: protein expression by mass spectrometry

High expression (100):
ACTBL2, TCF12, PKP2, GDPGP1, CHDH, AGAP2, CYBA, C2CD4C, KLHL20, WDR89, RBAK, KCNN4, XBP1, MAP2K5, NDUFAB1, ZNF566, MEX3C, BBS10, EID2, RABIF, FN1, SIKE1, UBE2B, REV1, POLR2K,
BOD1, ZNF658, ST3GAL1, MON1B, RAC3, ANK3, ELMO1, UBE2G2, ST6GALNAC4, NAA38, TOMM7, PDE5A, EIF4EBP2, MT-ND5, ANGPTL4, S100A14, C9orf40, MISO1, DUSP9, ZNRD2, SMIM26, DPY30, ELAPOR2, TRMT112, ELK3,
BDP1, TIMM8A, DENND4B, OGG1, PFDN5, DBI, ST3GAL4, RGPD2, BET1L, LAMA5, PEDS1, GXYLT1, PRR5, CSTF2, XTBD1, PPIE, DYNC2I1, GID8, AREL1, RNF19A, CNBP, HSPA12B, COQ6, PRR3, C14orf119,
ZFTRAF1, KATNBL1, HERC4, PCGF2, AMDHD1, RXRA, ENPP1, TLE2, PPP4R4, IL17RD, PTGS1, RPE, LYST, SNTB1, TIMM8B, KSR2, NEDD4, RAB30, KAT6B, DIXDC1, KRTCAP3, MSX2, SPRTN, CYP24A1, HSBP1

Low expression (100):
CPLANE1 TTLL4 ADPRH SGSM1 ABHD2 LYPD3 YPEL5 TGFB1I1 STARD3 MEST MLLT6 TRIM35 PPP1R26 PPARD ZNF692 ALOXE3 SS18L1 ADGRG6 TREX1 TSR2 ZNF286A MEX3A AMACR HSP90AA4P FZD3
ETV5 COMTD1 TFAP2A ETS1 PIWIL2 FDXACB1 SERBP1 ZNF302 CYP4V2 FBXW2 CTSC TTBK2 AASDH KCTD21 KANK3 SLC38A7 PLEKHH1 C4orf33 TNIP2 CEP63 NAP1L1 F2R ALG12 RNF126 MCTP2
TXNDC16 ATE1 FABP6 C9orf72 FCHSD1 NR1D2 ZNF14 LCP1 ADGRE2 CDA SIGMAR1 ETNK2 KCTD12 RCAN3 ERCC6L2 UTP14C TMOD1 ZNF410 FICD YAE1 CLGN FXR1 LRP4 NEIL3 C1GALT1C1
TRIM29 PDP2 ZNF92 ANKS6 SLC11A2 RHBDD1 NHSL1 ZBED8L ZNF652 MZT2B CCDC150 PGBD2 NUDT18 METTL25 TFDP2 STON2 QTGAL TSLIG3C GPBP1L1 CALU TAX1BP3 LTBP4 MTX2 MED31 PDE6D
